Organism: Homo sapiens
Source: Harmonizome dataset Tahoe Therapeutics Tahoe 100M Perturbation Atlas
Set type: drug perturbation
Association: gene-drug perturbation associations by differential expression of gene following drug perturbation
Measurement: gene expression by RNA-seq

Increased expression (100):
ITGA2, LAMC2, GAPDH, EGFR, EEF2, HMGA2, ACTG1, LAMA4, TPT1, IER3, ATXN1, CTSB, ITPKC, AHNAK, SEPTIN9, YWHAZ, FLOT1, FHL2, ITGB1, SNX9, DCBLD2, SGPP2, CLIP2, RPL34, YAP1,
PLAUR, NUP50, RPLP0, HSP90AB1, MAN1A1, RPS6, RPL4, RCOR1, ABR, SGMS2, RPS2, RABGEF1, LOC102724023, RPS8, TPM4, USP9X, RPLP1, KLF6, PDE4B, BIRC3, DSPP, PPP3CA, FERMT1, SMAD3, CDCP1,
CPOX, HSPA8, GNG4, NAALADL2, KLF5, DUSP4, DSC3, EFNB2, RPL26, NTSR1, MACF1, TES, HIVEP2, DYNC1H1, MAP3K20, EXT1, PHLDA1, SLC30A10, CALM2, ARL6IP1, HERC4, ARL5B, EPCAM, RPS13, FBXL17,
NCEH1, ENO1, RPL31, DSG2, MKI67, CENPF, RPL23, RPS20, RPL17-C18orf32, ZSWIM6, ZHX2, RACK1, HSP90B1, BPTF, RSL1D1, HOMER1, RPS5, EMP1, RPL7, WWOX, LRRFIP1, UMAD1, POTEF, TOP2A, GCLC

Decreased expression (100):
- CD55 (CD55 molecule (Cromer blood group))
- FRAS1 (Fraser extracellular matrix complex subunit 1)
- GPRC5A (G protein-coupled receptor class C group 5 member A)
- TMSB10 (thymosin beta 10)
- MGAT5 (alpha-1,6-mannosylglycoprotein 6-beta-N-acetylglucosaminyltransferase)
- PPFIBP1 (PPFIB scaffold protein 1)
- SLC2A1 (solute carrier family 2 member 1)
- ESYT2 (extended synaptotagmin 2)
- TAF1D (TATA-box binding protein associated factor, RNA polymerase I subunit D)
- PPP2R2A (protein phosphatase 2 regulatory subunit Balpha)
- IGFBP3 (insulin like growth factor binding protein 3)
- OSBPL3 (oxysterol binding protein like 3)
- RBM25 (RNA binding motif protein 25)
- HDAC2 (histone deacetylase 2)
- MARK3 (microtubule affinity regulating kinase 3)
- SCD (stearoyl-CoA desaturase)
- NCOR2 (nuclear receptor corepressor 2)
- LRP8 (LDL receptor related protein 8)
- GOLGA4 (golgin A4)
- BRWD1 (bromodomain and WD repeat domain containing 1)
- RNF145 (ring finger protein 145)
- CD36 (CD36 molecule (CD36 blood group))
- NR4A1 (nuclear receptor subfamily 4 group A member 1)
- NDRG1 (N-myc downstream regulated 1)
- GARS1 (glycyl-tRNA synthetase 1)
- EZR (ezrin)
- FMNL2 (formin like 2)
- NFIA (nuclear factor I A)
- HNRNPH1 (heterogeneous nuclear ribonucleoprotein H1)
- COG5 (component of oligomeric golgi complex 5)
- RAD51B (RAD51 paralog B)
- FAM3C (FAM3 metabolism regulating signaling molecule C)
- PDLIM5 (PDZ and LIM domain 5)
- GBE1 (1,4-alpha-glucan branching enzyme 1)
- WDR43 (WD repeat domain 43)
- P4HA1 (prolyl 4-hydroxylase subunit alpha 1)
- PCBP2 (poly(rC) binding protein 2)
- ZBTB7C (zinc finger and BTB domain containing 7C)
- TRIO (trio Rho guanine nucleotide exchange factor)
- FNDC3B (fibronectin type III domain containing 3B)
- USP3 (ubiquitin specific peptidase 3)
- PTMA (prothymosin alpha)
- TOP1 (DNA topoisomerase I)
- DENND1A (DENN domain containing 1A)
- AGAP1 (ArfGAP with GTPase domain, ankyrin repeat and PH domain 1)
- GDF15 (growth differentiation factor 15)
- SERINC5 (serine incorporator 5)
- MYO1B (myosin IB)
- NBAS (NBAS subunit of NRZ tethering complex)
- IGF2BP2 (insulin like growth factor 2 mRNA binding protein 2)
- RREB1 (ras responsive element binding protein 1)
- TANC1 (tetratricopeptide repeat, ankyrin repeat and coiled-coil containing 1)
- PTK2 (protein tyrosine kinase 2)
- KDM6A (lysine demethylase 6A)
- KLF3 (KLF transcription factor 3)
- PUM2 (pumilio RNA binding family member 2)
- RBPJ (recombination signal binding protein for immunoglobulin kappa J region)
- CTDSPL (CTD small phosphatase like)
- SREK1 (splicing regulatory glutamic acid and lysine rich protein 1)
- FAM120A (family with sequence similarity 120 member A)
- LDHA (lactate dehydrogenase A)
- RUNX2 (RUNX family transcription factor 2)
- MPRIP (myosin phosphatase Rho interacting protein)
- TBL1XR1 (TBL1X/Y related 1)
- NFXL1 (nuclear transcription factor, X-box binding like 1)
- FAR1 (fatty acyl-CoA reductase 1)
- PARD3 (par-3 family cell polarity regulator)
- CMSS1 (cms1 ribosomal small subunit homolog)
- HSPA5 (heat shock protein family A (Hsp70) member 5)
- UBA6 (ubiquitin like modifier activating enzyme 6)
- SFPQ (splicing factor proline and glutamine rich)
- EWSR1 (EWS RNA binding protein 1)
- PTPN12 (protein tyrosine phosphatase non-receptor type 12)
- BIRC6 (baculoviral IAP repeat containing 6)
- ZMYM2 (zinc finger MYM-type containing 2)
- MTHFD1L (methylenetetrahydrofolate dehydrogenase (NADP+ dependent) 1 like)
- STRN3 (striatin 3)
- ERC1 (ELKS/RAB6-interacting/CAST family member 1)
- ZNF292 (zinc finger protein 292)
- EP400 (E1A binding protein p400)
- MBNL1 (muscleblind like splicing regulator 1)
- UBE3C (ubiquitin protein ligase E3C)
- CEP152 (centrosomal protein 152)
- PALS2 (protein associated with LIN7 2, MAGUK p55 family member)
- SREBF2 (sterol regulatory element binding transcription factor 2)
- LRPPRC (leucine rich pentatricopeptide repeat containing)
- RPS6KA5 (ribosomal protein S6 kinase A5)
- NCOR1 (nuclear receptor corepressor 1)
- SRRM2 (serine/arginine repetitive matrix 2)
- ZCCHC7 (zinc finger CCHC-type containing 7)
- SETD5 (SET domain containing 5)
- TXNRD1 (thioredoxin reductase 1)
- TXNIP (thioredoxin interacting protein)
- OXR1 (oxidation resistance 1)
- FYN (FYN proto-oncogene, Src family tyrosine kinase)
- ASNS (asparagine synthetase (glutamine-hydrolyzing))
- TBCD (tubulin folding cofactor D)
- PTBP2 (polypyrimidine tract binding protein 2)
- XYLT1 (xylosyltransferase 1)
- CCNL1 (cyclin L1)

Gene set: 9-ING-41_SW48
9-ING-41 perturbation in SW48 cell line (Tahoe Therapeutics)
